Gene list: CRCGN016_MCF10A.WT.HP_24H:G06
Species: Homo sapiens
Database: Harmonizome dataset Carcinogenome Chemical Perturbation Carcinogenicity Signatures
Description: alpha-methyldopa sesquihydrate 11.22 um perturbation at 24 h in MCF10A.WT.HP (Carcinogenome)
Set type: small molecule perturbation
Association: gene-small molecule perturbation associations by differential expression of gene following small molecule perturbation
Measurement: gene expression by L1000 assay

Increased expression (13):
E2F2, EAPP, SSBP2, IKBKE, VAV3, SPTSSA, SRP54, BAZ1A, SCFD1, EIF4EBP1, MBIP, SIRPG, TBPL1

Decreased expression (3):
- HAT1 (histone acetyltransferase 1)
- GDF15 (growth differentiation factor 15)
- TIMP1 (TIMP metallopeptidase inhibitor 1)
